CSNK1D knockdown 96h HCC515
Homo sapiens, Enrichr library L1000 Kinase and GPCR Perturbations

Set type: genes differentially expressed after knockdown, knockout, mutation or overexpression of the named gene
Resource: https://clue.io/

Up-regulated or higher (300):
LRRN2, CEP41, SIRT5, LINC01565, MTF1, TMEM183A, MECP2, SLC2A4, SOS2, AIPL1, TFDP1, KLF17P1, CCKAR, RPS16, NMT1, ZNF614, ZNF223, MASP1, COPS7B, ZNF222, R3HCC1L, ACKR2, CPSF6, CRACDL, HGC6.3,
LINC00652, LOC100093698, HCN4, CEACAM4, FGF23, CNKSR2, SPATA31C2, PGK2, KRT19P2, FBXO22, ABCB6, TTLL3, MUS81, KLHL35, POM121L2, GNAT1, GFM1, INSRR, TBC1D2B, FAM76A, POP4, SSTR3, CFAP410, FAM224A, FUT5,
DRD2, CHRM4, C5AR2, POU3F3, GRM4, FFAR3, PKDREJ, CHRNA10, FASTK, LOC100507164, ARID3B, GNB3, NEU2, MAGEB3, ADCY10, CDS1, BRD7P3, SCN2B, FAAP24, GPX5, CEACAM21, OCLM, NAA60, CAPN11, GSG1,
AP2A2, GRM6, TIMP1, DDX28, USP29, ZBTB5, NEURL1, CATSPERB, OR7A17, GNB5, PHTF1, H2BC13, FUBP1, GRTP1, F2RL3, BAZ2A, METTL4, SHCBP1L, SLC12A4, FBXW10B, ADAM18, CCDC30, GON4L, GOLGA8G, KIF25,
IRS4, ZNF695, ST3GAL2, DUS2, WBP4, RNF40, RUNX2, HRH2, WNT2B, CARD14, MED12, S1PR2, MYO7A, CRYBG2, CRX, BRSK2, ASCL3, HTR1A, SLC28A1, NPTX2, MAPK4, CT62, VENTX, ASIC2, SRD5A2,
SLC18A3, RAB40A, DSTNP2, RASGRP2, OR2S2, DTX3, HOXA6, ALAD, TBX2, NUMB, RPS3A, OR2F1, GUCY1A2, ASMT, SHANK2, OR10J1, SMURF1, NDUFAF5, SMO, CCDC87, CEBPB, NPVF, LOC100506571, CCT8L2, NCLN,
LPCAT4, NEUROG3, ZNF549, KIAA0509, PRDM10, DKKL1, SLC14A2, LOC100131532, BTBD7, RAN, XIAP, TBK1, ABHD6, NOVA2, HCG4B, ACKR5, KIR2DL3, ATAD5, CDH15, BTG4, CACNG5, LOC79999, H2AC15, LOC441601, CBR1,
LTB4R2, THPO, SLC7A5, FLJ11710, FSTL4, TRPC2, TMSB4Y, PLCH2, SYT12, PLSCR2, TNFRSF13B, H3-4, COLQ, NIPAL3, NR6A1, PPP4R4, ABCF2, SIRT3, DCAF13, OTOF, LOC100130331, ATP2B3, GJC2, GBX1, MPPED1,
TGIF2, MTNAP1, UNC13A, ATRX, PDZD7, LINC01558, RPS27, SYN3, HECW1, RGCC, SLCO1A2, GAS8-AS1, GHSR, HIF1AN, ZFR2, LOC100288594, TAS2R14, RND3, OR1A2, RHD, ITFG2, ELAVL3, ACSL6, ATG10, GNPTAB,
CPLANE2, LOC100287483, SLC9A5, ACSBG2, NRDE2, FOXP3, SRC, KCNJ4, RPL18, DKFZP434A062, AKAP4, TECTA, IL12A, ZKSCAN5, KBTBD4, INE1, OTUD7B, KIF17, MACO1, ZNF221, ZXDB, PPBPP2, MAML3, HNF4A, RFXAP,
PLAGL2, FETUB, RGP1, HMGXB3, PSG11, MEGF8, DDX47, SZT2, ELP6, NADSYN1, ZSCAN2, GRM5, ARMH3, KIAA1654, CNOT4, EPHA5, KIR2DL4, RBP3, LOC100130354, KCNJ14, FKBPL, ADM, IFNA1, ARMCX4, N4BP2L2-IT2,
TSSK2, TUB, AANAT, GP9, SLC66A3, CNTN2, KRTAP2-4, CBLB, OR1E1, TRIM17, EPM2A, CRHR1, RPS13, TMEM41B, DGCR5, DTNB, TRPA1, HESX1, TRIM10, GPATCH1, LY6G6E, DSTYK, POU6F1, PCYT1B, POU2F2

Down-regulated or lower (300):
AARSD1, ABCA11P, ABCC9, ACOX1, ACSM1, ADAM15, ADCK2, ADGB, ADGRE5, ADRA1B, ADRA1D, AKAP6, AKT2, ALOX15, AMELY, ANAPC13, AP4M1, APOL5, ARHGDIA, ARHGEF10, ARHGEF26, ASIC1, ASIC4, ATAD3A, ATP6V0C,
ATXN3, AXL, B3GALT1, BBS7, BCL2L11, BFSP1, BMP10, BMP3, BMP8B, BPY2, C10orf95, CACNA1F, CADM3, CAPN15, CASKIN2, CCDC144A, CCDC85C, CD28, CDKL5, CENPM, CEP97, CFLAR, CHAF1B, CHRNB3, CHTOP,
COL4A1, CRYBA1, CRYBA2, CRYGA, CSDE1, CSPG4, CTAGE1, CTDSPL, CTNS, CYCS, DCAF15, DDAH1, DDX18, DDX23, DHODH, DHRS7B, DIAPH2-AS1, DIMT1, DLGAP1, DMC1, DNAH2, DNAI2, DNMT1, DOP1A, EFNA3,
ENOX1, ERC2-IT1, EXOSC1, FASN, FH, FOXD2, FOXE3, GABRB2, GCFC2, GJA4, GJA5, GLP2R, GNAO1, GNAS, GPR135, GPR137, GPR50, GRIK3, GRIN2D, H3C6, H4C13, H4C8, HADHA, HADHB, HCFC1R1,
HNRNPUL2, HOXB8, HSD3B1, HTR3B, IL17A, IL17RC, INO80B, INTS9, IRGC, ITGB1, ITPK1, ITSN2, JHY, JPH3, JUN, KCNJ3, KHDRBS1, KIAA0087, KITLG, KLHDC4, KLHL22, KRI1, KRT35, KRTAP9-9, LAGE3,
LAMA4, LARP4B, LBX1, LMF2, LMTK1, LOC100129648, LOC100131298, LOC257152, LOC399491, LOC57399, LRRC75B, LTBR, MAPK3, MC2R, MC5R, MED18, MEOX2, MINAR1, MMP27, MOS, MRPL12, MRPL28, MTO1, MTSS2, MTUS2,
MUSK, MYCNOS, MYEF2, MYT1L, NACA4P, NCAM2, NCKAP1, NDUFA9, NELFA, NOL12, NOP16, NPBWR2, NPHP4, NPM1, NRAP, OAZ3, OPRM1, OR10C1, OR2B6, OR2W1, OR7C1, OSBPL7, OSGIN2, OTUB2, PACS1,
PAFAH1B2, PAGE1, PAK4, PCBP3, PCNX2, PDAP1, PES1, PEX16, PGGT1B, PHAF1, PHF8, PHKB, PIN1P1, PKD2L2, PKMYT1, PLA2G2F, PLEKHH3, PNPLA2, PPARA, PPP1CC, PPP1R37, PRG4, PRICKLE3, PRKN, PRO2012,
PRUNE1, PSG2, PTGDR, PTGES2, PTH, PUS7L, PVT1, PXN, RAB14, RAB3D, RAB3GAP1, RAD51, RECQL5, RGS11, RPIA, RPL22, RPL7, RPN1, RPS3, RPS9, RREB1, RXRB, RXRG, SAGE1, SCLY,
SCN11A, SEC13, SEPTIN8, SF3B4, SFRP5, SH3TC2, SHH, SHMT1, SIGLEC6, SLC13A2, SLC18A1, SLC19A1, SLC25A10, SLC25A42, SLC35F6, SLC6A2, SNAPC5, SNRNP200, SNTB2, SNU13, SNX29P2, SPTAN1, SQSTM1, SRPX2, SRRM2,
SSTR1, ST8SIA2, STOML1, STX17, SUMO4, SVEP1, SYNRG, SYPL1, TAAR3P, TADA2A, TAS2R7, TBC1D22A, TBP, TCF20, TFAP4, TFG, THRAP3, TIMELESS, TMEM97, TNNI3K, TRAK1, TRMO, TSR3, TTTY2, U2AF2,
UMPS, UPK2, USP33, USP49, UTP20, VPS37A, WHR1, WNT1, XPO6, XYLB, ZBTB24, ZDHHC24, ZFP37, ZKSCAN3, ZNF205-AS1, ZNF324B, ZNF343, ZNF385D, ZNF391, ZNF451, ZNF460, ZNF613, ZNF764, ZP2, ZSCAN12
